Set: NVP-BHG712_CHP-212
Species: Homo sapiens
Database: Harmonizome dataset Tahoe Therapeutics Tahoe 100M Perturbation Atlas
Description: NVP-BHG712 perturbation in CHP-212 cell line (Tahoe Therapeutics)
Set type: drug perturbation
Association: gene-drug perturbation associations by differential expression of gene following drug perturbation
Measurement: gene expression by RNA-seq

Increased expression (100):
GBE1 EEF2 PABPC1 HNRNPA1 NFAT5 RPS3 NDRG1 HIVEP2 LOC112694756 MBNL2 VEGFA RORA TPM1 MCL1 TLE4 HSPA8 FERMT2 PCBP2 SLC6A6 ANGPTL4 FLNB CSNK1A1 HELZ ERO1A RPL3
LIMA1 XPO1 NFE2L1 SQSTM1 WDR45B VCL BNIP3L FAM13A SRRM2 PTEN PFKFB4 PLEC GATAD2B ATP2B1 RPL7 MYH9 PDE4D YTHDC1 PALLD PRRC2A MXI1 PRPF8 BNIP3 SLC35F5 ARHGAP12
CD46 ENO2 MYO1E FAT1 SCN9A NUMA1 ERRFI1 EIF4H HILPDA ARRDC3 DPH6 DDIT4 FLNA KTN1 DUSP10 PLCB1 SEL1L SYNPO2 CDK19 AKAP9 CEMIP HBS1L SPTLC1 POLR2A RACK1
KMT2E SF3B1 PPP1R15A CTNNB1 PCBP3 RGS4 AGPAT5 PDIA6 TOX OGA RPS17 RTN4 NR4A3 MINDY2 RPS12 CPNE1 NIBAN2 RBPJ MACROD2 PRRC2B RPS18 LRBA FTH1 PRELID2 EIF4B

Decreased expression (100):
- NRG1 (neuregulin 1)
- LSAMP (limbic system associated membrane protein)
- IGF2 (insulin like growth factor 2)
- NALF1 (NALCN channel auxiliary factor 1)
- PTMA (prothymosin alpha)
- EXT1 (exostosin glycosyltransferase 1)
- COL1A1 (collagen type I alpha 1 chain)
- GAPDH (glyceraldehyde-3-phosphate dehydrogenase)
- LRFN5 (leucine rich repeat and fibronectin type III domain containing 5)
- COL3A1 (collagen type III alpha 1 chain)
- LINGO2 (leucine rich repeat and Ig domain containing 2)
- PRKCA (protein kinase C alpha)
- PTPRD (protein tyrosine phosphatase receptor type D)
- THSD4 (thrombospondin type 1 domain containing 4)
- RBMS3 (RNA binding motif single stranded interacting protein 3)
- SYT1 (synaptotagmin 1)
- FMN1 (formin 1)
- CRH (corticotropin releasing hormone)
- ZNF804A (zinc finger protein 804A)
- NUCKS1 (nuclear casein kinase and cyclin dependent kinase substrate 1)
- GULP1 (GULP PTB domain containing engulfment adaptor 1)
- RPS24 (ribosomal protein S24)
- PLEKHA5 (pleckstrin homology domain containing A5)
- VIM (vimentin)
- BMPR2 (bone morphogenetic protein receptor type 2)
- IFI16 (interferon gamma inducible protein 16)
- ROBO2 (roundabout guidance receptor 2)
- MEIS2 (Meis homeobox 2)
- DKK2 (dickkopf Wnt signaling pathway inhibitor 2)
- PSD3 (pleckstrin and Sec7 domain containing 3)
- CACNA2D1 (calcium voltage-gated channel auxiliary subunit alpha2delta 1)
- RPL19 (ribosomal protein L19)
- TPT1 (tumor protein, translationally-controlled 1)
- SMURF2 (SMAD specific E3 ubiquitin protein ligase 2)
- MSI2 (musashi RNA binding protein 2)
- COL4A5 (collagen type IV alpha 5 chain)
- BPTF (bromodomain PHD finger transcription factor)
- KLHL13 (kelch like family member 13)
- TRIB2 (tribbles pseudokinase 2)
- EIF4G3 (eukaryotic translation initiation factor 4 gamma 3)
- PACS1 (phosphofurin acidic cluster sorting protein 1)
- CPED1 (cadherin like and PC-esterase domain containing 1)
- ATXN10 (ataxin 10)
- PTPRG (protein tyrosine phosphatase receptor type G)
- MX2 (MX dynamin like GTPase 2)
- NCAM2 (neural cell adhesion molecule 2)
- LIMCH1 (LIM and calponin homology domains 1)
- PRKG1 (protein kinase cGMP-dependent 1)
- GPC5 (glypican 5)
- DDX1 (DEAD-box helicase 1)
- SOS1 (SOS Ras/Rac guanine nucleotide exchange factor 1)
- PTPRK (protein tyrosine phosphatase receptor type K)
- AOPEP (aminopeptidase O (putative))
- CNTN4 (contactin 4)
- ARID4B (AT-rich interaction domain 4B)
- BICD1 (BICD cargo adaptor 1)
- IL1RAPL1 (interleukin 1 receptor accessory protein like 1)
- HSP90B1 (heat shock protein 90 beta family member 1)
- FRMD4A (FERM domain containing 4A)
- HAND2 (heart and neural crest derivatives expressed 2)
- GREM2 (gremlin 2, DAN family BMP antagonist)
- TCF12 (transcription factor 12)
- RAD21 (RAD21 cohesin complex component)
- STAT1 (signal transducer and activator of transcription 1)
- DDX5 (DEAD-box helicase 5)
- GPATCH8 (G-patch domain containing 8)
- ATRX (ATRX chromatin remodeler)
- GNAS (GNAS complex locus)
- RPL35A (ribosomal protein L35a)
- RBMX (RNA binding motif protein X-linked)
- PDZRN3 (PDZ domain containing ring finger 3)
- STXBP5 (syntaxin binding protein 5)
- KCNQ5 (potassium voltage-gated channel subfamily Q member 5)
- IER3 (immediate early response 3)
- MAPK10 (mitogen-activated protein kinase 10)
- H3-3B (H3.3 histone B)
- PARP14 (poly(ADP-ribose) polymerase family member 14)
- MAML2 (mastermind like transcriptional coactivator 2)
- NREP (neuronal regeneration related protein)
- TOMM20 (translocase of outer mitochondrial membrane 20)
- TMSB10 (thymosin beta 10)
- HNRNPU (heterogeneous nuclear ribonucleoprotein U)
- DNAH14 (dynein axonemal heavy chain 14)
- RPL32 (ribosomal protein L32)
- SCG2 (secretogranin II)
- THBS1 (thrombospondin 1)
- MAP1B (microtubule associated protein 1B)
- RABGAP1L (RAB GTPase activating protein 1 like)
- PARD3 (par-3 family cell polarity regulator)
- USP34 (ubiquitin specific peptidase 34)
- RPL38 (ribosomal protein L38)
- TCF7L2 (transcription factor 7 like 2)
- CUX1 (cut like homeobox 1)
- PLAT (plasminogen activator, tissue type)
- DLC1 (DLC1 Rho GTPase activating protein)
- SAMD5 (sterile alpha motif domain containing 5)
- KPNB1 (karyopherin subunit beta 1)
- EXOC4 (exocyst complex component 4)
- REV3L (REV3 like, DNA directed polymerase zeta catalytic subunit)
- RAB7A (RAB7A, member RAS oncogene family)
